CRCGN015_MCF10A.TP53.M_24H:J08
Homo sapiens, Harmonizome dataset Carcinogenome Chemical Perturbation Carcinogenicity Signatures

ethinyl estradiol 33.1 um perturbation at 24 h in MCF10A.TP53.M (Carcinogenome)

Set type: small molecule perturbation
Association: gene-small molecule perturbation associations by differential expression of gene following small molecule perturbation
Measurement: gene expression by L1000 assay

Increased expression (41):
NUDT9, TLR4, HOXA5, TLCD3A, TOMM34, PYCR1, IGHMBP2, TPD52L2, NRIP1, PHKA1, NPC1, BAX, VOPP1, SAE1, PCNA, PECR, SLC25A2, UBE2D1, DNAJB1, SLC25A13, PKIG, HEATR3, MALT1, STRA6, ADGRE2,
TSKU, UGT2B10, SLC9B2, LIPG, CST3, TNFSF12-TNFSF13, LAG3, AGPS, CFP, MTTP, PLOD1, CETN3, ZNF266, SRPRB, MUC7, FBXL12

Decreased expression (57):
- MAPK13 (mitogen-activated protein kinase 13)
- CYCS (cytochrome c, somatic)
- YME1L1 (YME1 like 1 ATPase)
- BLCAP (BLCAP apoptosis inducing factor)
- WASHC4 (WASH complex subunit 4)
- MTERF3 (mitochondrial transcription termination factor 3)
- CDC45 (cell division cycle 45)
- ABI1 (abl interactor 1)
- CD81 (CD81 molecule)
- ATP11B (ATPase phospholipid transporting 11B (putative))
- ACO2 (aconitase 2)
- RBM38 (RNA binding motif protein 38)
- DNAL4 (dynein axonemal light chain 4)
- GGCT (gamma-glutamylcyclotransferase)
- PAGE4 (PAGE family member 4)
- BCL7A (BAF chromatin remodeling complex subunit BCL7A)
- GMPR (guanosine monophosphate reductase)
- ARHGAP8 (Rho GTPase activating protein 8)
- ARMCX1 (armadillo repeat containing X-linked 1)
- RAD51C (RAD51 paralog C)
- RBM15B (RNA binding motif protein 15B)
- SIM1 (SIM bHLH transcription factor 1)
- RTL10 (retrotransposon Gag like 10)
- CTSD (cathepsin D)
- SOX12 (SRY-box transcription factor 12)
- ESRP1 (epithelial splicing regulatory protein 1)
- FAIM (Fas apoptotic inhibitory molecule)
- EFR3A (EFR3 homolog A)
- RFPL3 (ret finger protein like 3)
- SLC34A2 (solute carrier family 34 member 2)
- RFPL2 (ret finger protein like 2)
- P2RX1 (purinergic receptor P2X 1)
- PPM1E (protein phosphatase, Mg2+/Mn2+ dependent 1E)
- ECHDC3 (enoyl-CoA hydratase domain containing 3)
- FABP3 (fatty acid binding protein 3)
- ACTL8 (actin like 8)
- EPN3 (epsin 3)
- CPTP (ceramide-1-phosphate transfer protein)
- CD177 (CD177 molecule)
- KRT19 (keratin 19)
- EVPL (envoplakin)
- KLK11 (kallikrein related peptidase 11)
- CWH43 (cell wall biogenesis 43 C-terminal homolog)
- KLK8 (kallikrein related peptidase 8)
- RNF208 (ring finger protein 208)
- HRK (harakiri, BCL2 interacting protein)
- CLIC5 (CLIC family member 5)
- SERTAD2 (SERTA domain containing 2)
- PLEKHF2 (pleckstrin homology and FYVE domain containing 2)
- SLC25A24 (solute carrier family 25 member 24)
- TMEM131 (transmembrane protein 131)
- PLCL1 (phospholipase C like 1 (inactive))
- TFAP2A (transcription factor AP-2 alpha)
- CPLX3 (complexin 3)
- ARHGEF18 (Rho/Rac guanine nucleotide exchange factor 18)
- NINL (ninein like)
- SP140L (SP140 like nuclear body protein)
